# Cilostazol_Hs 766T

Organism: Homo sapiens
Source: Harmonizome dataset Tahoe Therapeutics Tahoe 100M Perturbation Atlas
Set type: drug perturbation
Association: gene-drug perturbation associations by differential expression of gene following drug perturbation
Measurement: gene expression by RNA-seq

Cilostazol perturbation in Hs 766T cell line (Tahoe Therapeutics)

Increased expression (100):
MSN, PODXL, B2M, POTEF, HLA-B, MT2A, RPS21, RPS3, PCDH1, FOSL1, SLCO4A1, LAMA5, KRT6A, HSP90AA1, SLC35F3, IGF2, RPS6, RPS12, RPL37A, VEGFA, RPS8, LDHA, TIMP3, MYH9, KCNMA1,
RPL9, PLEC, CALB1, IFI6, HSPG2, RPLP2, SRRM2, CYB5R3, IFI27, IFITM1, RPS19, CLU, TINAGL1, ITGA6, EEF2, RPL23, EFHD2, MUC5AC, RPL21, PPDPF, RPS13, TPM3, CST3, APLP2, SH3BGRL3,
S100A11, PSMA7, IFITM3, BCAR3, ITGA3, LAMC2, HIVEP3, PFN1, EGR1, IL1RAPL1, MAP4K4, NECTIN1, PALM2AKAP2, PRRC2C, TGM2, TNS4, KCNK1, RPL11, GBE1, S100A9, RPS17, SLK, HSD17B2, NCOR2, IFI44L,
TMSB10, FXYD5, RPL36, ENO2, ANGPTL4, RPL31, ZMIZ1, AMOTL1, SET, CD44, RPS14, LUZP1, MACF1, EPHA2, CDKN2A, ISG15, FTL, EEF1A1, RPS29, ANO1, UQCRB, LRRFIP1, MDK, BNIP3L, ACTN1

Decreased expression (100):
CD55, AHNAK, HSPA5, TRIO, MYOF, CANX, EMP1, ANXA1, ARFGEF2, RBM39, KDM3A, ARL6IP1, H1-0, SCD, SEC31A, HSP90B1, LOC112694756, ITCH, LMO7, COPB1, SLC5A3, EZR, OGA, NFATC2, MORF4L2,
MINDY2, MBNL2, ANXA2, GAPDH, YWHAZ, MARCHF6, RLF, PHLDB2, ARID4B, GNAS, PJA2, DLG1, ARF1, NPEPPS, RAB1A, ABL2, NRIP1, ESYT2, HDLBP, LMAN1, SDCBP, IRF2BP2, SQLE, CAVIN1, ERC2,
CTNNA1, HLA-E, TAF1D, SPAG9, PRRC1, ANKRD10, ANLN, BZW1, STAU1, FN1, DPM1, RICTOR, PALLD, RAI14, IARS1, RAB14, RTN3, NAMPT, TRA2A, QKI, SRP54, ATP1B1, S100A10, MEF2A, NCOA3,
COPA, TKT, ZMYM2, RAB2A, ANKRD33B, IQGAP1, SUCO, ASH1L, COG5, MARCKS, PGK1, MKLN1, ANKIB1, FNDC3B, AFF4, PIBF1, HP1BP3, RAD21, TXNRD1, CBFA2T2, ZFR, PTTG1IP, SEC22A, MBNL1, ZEB1
